AC-78-GT35_0.01uM
Homo sapiens, Harmonizome dataset NIBR DRUG-seq U2OS MoA Box Gene Expression Profiles

Dose=0.01uM, (2R)-2-amino-2-methyl-4-(6-propoxynaphthalen-2-yl)butan-1-ol targeting S1PR1 (Novartis, 146680902)

Link: https://pubchem.ncbi.nlm.nih.gov/compound/146680902
Set type: drug perturbation
Association: gene-drug perturbation associations by differential expression of gene following drug perturbation
Measurement: gene expression by RNA-seq

Increased expression (44):
RPL18A, LGALS1, RPS19, RPS5, RPL35, NME1-NME2, UBB, RPL30, RPS14, RPS3, SMDT1, RPL8, NDUFB7, METTL26, MYL6, RPS28, UBC, RPL18, C12orf57, MAD2L2, UXT, COX8A, C19orf33, EDF1, NDUFA11,
ECI1, CHCHD5, RPS18, GUK1, MRPL12, TIMM13, MYL2, PHPT1, NENF, NDUFA13, MZT2B, NDUFAF8, SDC4, PSMC3, DGCR6L, TSPAN4, LMNA, MRPL41, LY6E

Decreased expression (7):
ZHX1, E2F7, IMMP1L, SNX4, GCSH, RANBP9, SUSD6
